Set: CPC019 MCF7 24H-BRD-K60297835-10.0
Species: Homo sapiens
Database: Enrichr library LINCS L1000 Chem Pert
Set type: genes differentially expressed after treatment with a drug or compound
Resource: https://clue.io/

Up-regulated or higher (105):
- ABCC8 (ATP binding cassette subfamily C member 8)
- ACAA2 (acetyl-CoA acyltransferase 2)
- ACHE (acetylcholinesterase (Yt blood group))
- ACTL7A (actin like 7A)
- ADA (adenosine deaminase)
- ADH5 (alcohol dehydrogenase 5 (class III), chi polypeptide)
- AGRN (agrin)
- AHNAK (AHNAK nucleoprotein)
- AK2 (adenylate kinase 2)
- AKT3 (AKT serine/threonine kinase 3)
- ALOX5AP (arachidonate 5-lipoxygenase activating protein)
- ALPG (alkaline phosphatase, germ cell)
- AMT (aminomethyltransferase)
- AMZ2 (archaelysin family metallopeptidase 2)
- APOE (apolipoprotein E)
- ARHGAP22 (Rho GTPase activating protein 22)
- ASAP3 (ArfGAP with SH3 domain, ankyrin repeat and PH domain 3)
- ASB6 (ankyrin repeat and SOCS box containing 6)
- ASCL1 (achaete-scute family bHLH transcription factor 1)
- ASCL3 (achaete-scute family bHLH transcription factor 3)
- ATP2B1 (ATPase plasma membrane Ca2+ transporting 1)
- ATP6V0A1 (ATPase H+ transporting V0 subunit a1)
- ATXN2L (ataxin 2 like)
- B3GALT2 (beta-1,3-galactosyltransferase 2)
- BBX (BBX high mobility group box domain containing)
- BET1 (Bet1 golgi vesicular membrane trafficking protein)
- BFAR (bifunctional apoptosis regulator)
- BHLHE40 (basic helix-loop-helix family member e40)
- BNC2 (basonuclin zinc finger protein 2)
- BNIP3 (BCL2 interacting protein 3)
- CACYBP (calcyclin binding protein)
- CALCRL (calcitonin receptor like receptor)
- CALY (calcyon neuron specific vesicular protein)
- CAPRIN1 (cell cycle associated protein 1)
- CARD10 (caspase recruitment domain family member 10)
- CARMIL1 (capping protein regulator and myosin 1 linker 1)
- CASKIN2 (CASK interacting protein 2)
- CCDC144A (coiled-coil domain containing 144A)
- CCNA2 (cyclin A2)
- CD3E (CD3 epsilon subunit of T-cell receptor complex)
- CD47 (CD47 molecule)
- CD81 (CD81 molecule)
- CD8B (CD8 subunit beta)
- CDC14B (cell division cycle 14B)
- CDC20 (cell division cycle 20)
- CEBPB (CCAAT enhancer binding protein beta)
- CEP85 (centrosomal protein 85)
- CFH (complement factor H)
- CGREF1 (cell growth regulator with EF-hand domain 1)
- CHN2 (chimerin 2)
- CHRNA2 (cholinergic receptor nicotinic alpha 2 subunit)
- CLN3 (CLN3 lysosomal/endosomal transmembrane protein, battenin)
- CLN5 (CLN5 lysosomal BMP synthase)
- CLN8 (CLN8 transmembrane ER and ERGIC protein)
- CNDP2 (carnosine dipeptidase 2)
- COL10A1 (collagen type X alpha 1 chain)
- COPS8 (COP9 signalosome subunit 8)
- CPNE6 (copine 6)
- CREB1 (cAMP responsive element binding protein 1)
- DCK (deoxycytidine kinase)
- DECR2 (2,4-dienoyl-CoA reductase 2)
- DENR (density regulated re-initiation and release factor)
- DKK3 (dickkopf Wnt signaling pathway inhibitor 3)
- DNAJB2 (DnaJ heat shock protein family (Hsp40) member B2)
- DNAJB4 (DnaJ heat shock protein family (Hsp40) member B4)
- DPM2 (dolichyl-phosphate mannosyltransferase subunit 2, regulatory)
- DPT (dermatopontin)
- DRD1 (dopamine receptor D1)
- DSG2 (desmoglein 2)
- DUSP22 (dual specificity phosphatase 22)
- DYNC1LI2 (dynein cytoplasmic 1 light intermediate chain 2)
- ECH1 (enoyl-CoA hydratase 1)
- EOLA1 (endothelium and lymphocyte associated ASCH domain 1)
- ESYT1 (extended synaptotagmin 1)
- F11R (F11 receptor)
- FAM50A (family with sequence similarity 50 member A)
- FBXO24 (F-box protein 24)
- FGFR4 (fibroblast growth factor receptor 4)
- FXR1 (FMR1 autosomal homolog 1)
- GAPDH (glyceraldehyde-3-phosphate dehydrogenase)
- GFAP (glial fibrillary acidic protein)
- GHR (growth hormone receptor)
- GNAS (GNAS complex locus)
- GTPBP8 (GTP binding protein 8)
- H2BC21 (H2B clustered histone 21)
- IL27RA (interleukin 27 receptor subunit alpha)
- IMP4 (IMP U3 small nucleolar ribonucleoprotein 4)
- INVS (inversin)
- MISP (mitotic spindle positioning)
- MTCL1 (microtubule crosslinking factor 1)
- NAXD (NAD(P)HX dehydratase)
- NRF1 (nuclear respiratory factor 1)
- PECR (peroxisomal trans-2-enoyl-CoA reductase)
- PLS1 (plastin 1)
- PMM2 (phosphomannomutase 2)
- PTK2B (protein tyrosine kinase 2 beta)
- RASGRF1 (Ras protein specific guanine nucleotide releasing factor 1)
- RELB (RELB proto-oncogene, NF-kB subunit)
- SNHG20 (small nucleolar RNA host gene 20)
- SNX6 (sorting nexin 6)
- TATDN2 (TatD DNase domain containing 2)
- UGT8 (UDP glycosyltransferase 8)
- ULK2 (unc-51 like autophagy activating kinase 2)
- USP14 (ubiquitin specific peptidase 14)
- ZNF132 (zinc finger protein 132)

Down-regulated or lower (30):
- AGL (amylo-alpha-1,6-glucosidase and 4-alpha-glucanotransferase)
- ANKRD12 (ankyrin repeat domain 12)
- ANKRD27 (ankyrin repeat domain 27)
- ANO10 (anoctamin 10)
- ANXA3 (annexin A3)
- ASGR1 (asialoglycoprotein receptor 1)
- AXIN1 (axin 1)
- BCL6 (BCL6 transcription repressor)
- CACNG2 (calcium voltage-gated channel auxiliary subunit gamma 2)
- CD40 (CD40 molecule)
- CDHR5 (cadherin related family member 5)
- DLX4 (distal-less homeobox 4)
- DUSP4 (dual specificity phosphatase 4)
- EED (embryonic ectoderm development)
- GNAQ (G protein subunit alpha q)
- GPM6A (glycoprotein M6A)
- GUCY1A2 (guanylate cyclase 1 soluble subunit alpha 2)
- HUS1 (HUS1 checkpoint clamp component)
- MOG (myelin oligodendrocyte glycoprotein)
- NPHS1 (NPHS1 adhesion molecule, nephrin)
- P2RY13 (purinergic receptor P2Y13)
- PKIG (cAMP-dependent protein kinase inhibitor gamma)
- PTPN21 (protein tyrosine phosphatase non-receptor type 21)
- RPS6 (ribosomal protein S6)
- SYNRG (synergin gamma)
- TGFBR2 (transforming growth factor beta receptor 2)
- TRAM2 (translocation associated membrane protein 2)
- TUBB6 (tubulin beta 6 class V)
- UBE3C (ubiquitin protein ligase E3C)
- YRDC (yrdC N6-threonylcarbamoyltransferase domain containing)
